CPC001 HCC515 24H-isoflupredone acetate-10.0
Homo sapiens, Enrichr library LINCS L1000 Chem Pert

Set type: genes differentially expressed after treatment with a drug or compound
Resource: https://clue.io/

Up-regulated or higher (177):
ABCB6, ABCD3, ABHD6, ACAA2, ACD, ADCY9, ADGRG1, ADRA1A, AMPH, ANXA7, APMAP, ASB4, ATOSB, ATP6V0E1, BNIP3, BTBD2, BTF3P11, CAD, CAST, CCDC30, CD4, CDC14A, CDC14B, CDH3, CDK7,
CEBPZ, CLOCK, COPS7B, COPZ1, CPD, CPNE6, CPOX, CRBN, CTSE, CXCL2, CXCR5, CYP1A2, CYP2E1, CYP2R1, DBP, DEFB1, DNAJA2, DNMT1, DTNA, DUSP6, ECPAS, ENPP1, EPHX2, EPS8, FGFR4,
FLNA, FSD1, GFUS, GJB3, GNG5, GOLT1B, GRB7, GSAP, GTPBP8, HAVCR1, HLA-DRA, HSPA1L, HUNK, HUS1, IDH3A, IER3, IFNGR1, IGHM, IGHMBP2, IL12A, IL16, IL6ST, INF2, INO80B, IQGAP1,
IQSEC3, ITGB1BP1, ITGBL1, ITPK1, KCNA2, KCND3, KCNJ5, KCTD7, KDM4A, KIAA0319L, KRT5, LAP3, LGALS8, LGR4, LHCGR, LMO4, LOC100499177, LOC100508797, LOXL2, MAPKBP1, MARS1, MMP2, MOG, MPP3, MPZL1,
MSX1, MTERF4, NCAPD2, NEUROD6, NFKBIB, NFKBIE, NOX1, NPAS2, NPBWR2, NPHP4, NPM1, NPM3, NPR1, NPRL3, NR4A1, NR4A3, NRIP3, NRXN2, OAT, OCEL1, OGT, OR10J1, OSBPL7, P2RY13, P2RY14,
P2RY2, PGGT1B, PIGV, PIP4K2A, PLCE1, PLPBP, PMP22, PNLIPRP1, POLR2E, PPFIBP2, PPIA, PPP2R5D, PRDM10, PRDM16, PRKX, PRR16, PSG3, RBKS, RETSAT, RPAIN, SFRP1, SHTN1, SMPD1, SMYD3, SNX11,
SOS2, STK17A, SYNRG, SYT11, SYTL2, TAF6, TAF9B, TAFAZZIN, TAPBPL, TAX1BP1, TBC1D1, TBX10, TCP10L3, TCP11L1, TIMP3, TJAP1, TM4SF1, TM9SF1, TOMM34, TRIM13, TSKU, WIPF2, WSB1, YME1L1, ZBTB24,
ZNF329, ZNF33B

Down-regulated or lower (103):
CLDN7, ATF4, CD55, HEBP1, FAM163A, PRB1, BHLHE40, SLC37A4, CENPS, EGFR, PGRMC1, CD86, CCNF, TFDP1, LST1, AP1M2, GABRA4, CFLAR, BABAM2, ALLC, ADD3, NALF2, ADAP2, ABHD5, PIGB,
CHRNA4, DHRS2, ERBB3, DVL2, ATP4A, CD59, ABCF3, ZNF83, CA14, ZNF821, PTGS1, ATXN7L1, EHMT1, NOSIP, BCAT1, CACTIN, BCLAF1, PXN, CGREF1, DIP2A, ESRRA, AKR1C1, APOC4, WDR26, AQP1,
DICER1, BAD, BEX4, ART3, HLF, CASP10, NTRK2, SLC25A16, COL8A1, SLC25A5, ADCY2, ADAM28, HLA-DMA, C10orf95, PVRIG, HROB, ZNF862, CETN3, PSME1, ARHGAP35, ATP2C1, BEND5, AGBL2, RPN1, C2orf72,
ADAMTS7, GOLGB1, ASMT, ATP6V1D, GUCY1B1, CIB2, FDPS, CSTF1, NXT1, BTC, EIF5A2, XBP1, DLEC1, ACACB, F11R, ATP9A, FAM215A, ESS2, DIDO1, CLEC16A, CARMIL1, CLEC4M, EVA1B, BCKDK, RSRP1,
ZNF287, ZNF91, CPNE6
